Organism: Homo sapiens
Source: CM4AI KOLF21J CRISPRi Gene Perturbation Atlas, Harmonizome

Up-regulated genes (201):
INSRR, TLR4, HMGB4, GATA2, MSLN, PARP10, LCN15, KCTD4, HEXIM1, TMPRSS11D, POC1A, PDC, CHD5, ULBP1, SLC28A1, SMPD1, DOHH, ETV7, FAM120C, SERPINB10, FBXO40, TSKS, OLR1, SLC38A11, ATP4B,
PGBDF, TMPRSS13, TTI2, COLEC10, TBX5, PRR18, MYO1G, TRH, TEX11, FAM81B, NOG, CWC22, ZCCHC12, CDHR5, CRB1, SPEF1, SHISA7, CDSN, MCHR1, HCRTR1, LHX5, MSMP, CELF1, ZACN, FOXG1,
MIXL1, NIPAL4, BTF3, SLC6A17, SPRR2F, TM6SF1, KCNA6, RP1, SAMD7, BBX, METTL27, PIK3R6, PRM1, SOWAHB, TBX2, TAS2R60, AMN, PLA2G12B, FKBP6, ARHGAP15, PDE4B, ZNF324B, AMHR2, CLXN, GLYATL3,
CCDC92, PKHD1L1, OR2L2, GRM6, AFM, AK7, IGSF23, GALNT5, CPO, ZNF556, CERKL, PCDHGB4, PAX6, NIM1K, FAM228A, ATP1A4, SCAMP3, PPP1R37, SLC6A4, C3orf80, PDILT, SLC2A7, FAM90A12, GAPDHS, PROKR1,
RASSF5, TMEM176B, KCNK9, WASHC2C, EIF3J, LILRB3, KLF2, PSMB4, NIBAN3, CEACAM16, NECTIN4, SLC5A2, PRRT1B, CRACDL, MAOB, LMO4, CYP2A6, KLK3, HEATR5A, CALCA, NFAT5, IQCJ, BAHCC1, GNMT, PRICKLE4,
ESYT2, FGFBP1, KPNA7, EXTL1, TREX2, PCDHB1, CIMIP4, CFAP206, SLC15A4, KCNJ8, UBE2U, ADGB, ANKRD30B, APOL3, KCNN4, NFE2, FUT6, ABRAXAS1, FBXL22, PADI6, PCDHA2, CHD8, SPAAR, SLC47A1, SPTBN5,
ADAM7, QNG1, ZAP70, SLC22A25, SLC47A2, ERCC6L, RGS11, CHMP1A, SOX14, CDH5, NANOS2, TMEM270, PRDM6, DBX2, LBHD1, CFAP45, FOXR1, MAB21L3, IKZF5, PROX2, UMODL1, SLC34A3, LTBP2, PTH2, PCDHGC3,
SLC7A4, MRE11, KCNJ15, ANKRD11, LRRC72, DGAT2L6, BHMT2, FGF10, OR8D4, NANOS3, GATAD2B, LST1, TMPRSS11A, IRF7, CFAP99, GJB1, NDRG1, IL33, KISS1, GFAP, AKIRIN2, FAM120B, STK38, TMEM31, ZNF705D,
C5orf52

Silenced gene: G3BP1
